Organism: Homo sapiens
Source: Harmonizome dataset LINCS L1000 CMAP CRISPR Knockout Consensus Signatures
Set type: gene perturbation
Association: gene-gene associations by differential expression of gene A following perturbation of gene B
Measurement: gene expression by L1000 assay

Increased expression (250):
IGFBP5, MGP, ISG20, A2M, EMP1, TM4SF1, SERPINA3, DEPP1, TNFSF10, ANXA1, KRT5, IKBKE, SPRR1B, SAT1, C3, TRIM22, PI3, IFI27, MTUS1, ABLIM1, EFEMP1, CSTA, ARHGEF3, KANK1, NRN1,
KRT6A, FN1, KRT6B, KRT17, GPRC5A, CFI, SCD5, KRT15, SPRR3, HSPB1, RGCC, XIC, ROBO1, H2AC6, FXYD3, SERPINB5, CRYBG1, S100A7, TUBB2A, IFI44L, ITGA6, FABP4, GBP2, GNAS, CCN2,
RARRES1, MMP7, SPRR2B, IL1RN, SPTBN1, S100A2, ZFP36L2, KRT14, TRIM29, DHRS3, CNN3, AKR1C3, CHI3L2, TFPI, PIK3IP1, PALLD, CTSB, ADM, SEMA3C, MAOA, NTRK2, OAS2, AKR1B10, FZD6, TGFBI,
SPRR1A, MYO1C, COG5, CXADR, CXCL8, NT5E, NFIB, MT1X, CLEC2B, BHLHE41, KRT13, CX3CL1, GIMAP5, CEACAM1, COL15A1, MX1, PERP, PALMD, IFI16, TRPS1, GABRP, EIF2S3, AKR1C2, ALDH1A1, RRAGA,
CARMIL1, SOX9, CSRP2, TMT1A, JAG1, LIMS1, CD74, LPAR6, CHPT1, LTBP2, LAMB3, LMO3, HLA-B, SLC16A1, GIMAP6, PHF11, FGFBP1, C1S, CD163, KCTD12, KLHL24, CIAO3, TGM2, IFNGR1, FCGBP,
TACSTD2, IFI44, IFI6, SLPI, LAMC2, CXCL10, NMB, TGFBR2, SAMD9, LAMP3, HERC6, MMP12, PKP1, OPHN1, TMEM100, MPZL2, MT1G, CFB, KLK10, SLC6A14, SPARC, IRF6, CCL20, S100A8, CD9,
SP110, SP100, AQP1, GIMAP4, DSG3, IFIT1, PLAAT4, SERINC5, IL6ST, MSMB, AQP3, CMPK1, ASAP2, TBX3, SCEL, DRC9, ARHGEF6, IFIH1, CD38, SFRP1, FHL1, MET, NEDD9, MOXD1, MREG,
HLA-DOB, GLUL, THBD, SERINC1, CAMK2N1, AKAP12, LEF1, IGSF1, HMGCS1, MYH11, SSX1, LRP4, PLCB1, SOX4, ZNF277, CDH3, TNFAIP3, PMEPA1, TBL1XR1, CSGALNACT1, ALCAM, RTCA, ENTREP1, RIN2, ATP9A,
HBP1, MKNK1, FABP5, AREG, LTB, TP63, CDKN1A, CANX, PRAME, VSIG4, LAMA3, PARP12, ACSL3, GLRX, TGFA, TPD52L1, CAV2, VAMP5, CD59, RNASET2, UBE2L6, MT1H, PCMTD2, LY96, CYP1A1,
APOL1, B2M, CYP1B1, STX12, GRAMD2B, MBD2, MAFB, AKR1C1, OAS1, VWF, HEY1, MAL, STOM, RGS10, TSPAN7, CSRP3, PDCD10, GPC3, STAT1, SPOCK1, AHNAK, GEM, PBXIP1, PNRC1, COX7A1

Decreased expression (249):
METRN, AKAP8, ADO, CA2, MLPH, RPS4Y1, MAP7, RTN2, STK10, CDC20, TNNT1, EIF1AY, THY1, DDX3Y, LPCAT1, KCNE4, SCGB2A1, NR4A2, SNCA, ESR1, HMGN5, EEF1A2, AURKB, EREG, HBD,
ELANE, DDAH1, PRDX2, CTH, SLC39A8, FZD2, SLC3A1, RUNX3, COMP, CRISPLD2, PROM1, ANXA6, DUSP2, TMSB15A, LRRC15, LIN28A, DDX39A, NKG7, P3H2, NVL, IRX5, SCG5, DEGS1, EXT1, TMPRSS4,
NPTX2, NEFH, CHAC1, PDZK1, SAMSN1, GAS1, HOMER3, MRPL12, KDM5D, PLK1, ASRGL1, FBXO11, PGAM1, WT1, COL6A2, CLC, CTSG, TGFB1, CDA, CEACAM8, CGA, H2AX, LMNB2, KAZN, SLCO4C1,
SLC37A4, TIMM22, APMAP, MBL2, NUAK1, PPP1CA, CCND1, TSPAN12, ZNF329, RXRA, PRTN3, PFAS, DACH1, UBE2G2, ATP2A3, INSM1, PKM, VCAM1, BIRC5, SNRPB, MGLL, CILP, CNPY3, AMH, PLK2,
PDE4A, SEZ6L2, TK1, MB, TRAPPC4, TARP, HAL, PAFAH1B3, AZGP1, PFKM, C9, STXBP2, DTYMK, PLCXD1, RFC2, DACT1, ALDOA, HAS2, AKR7A2, PODXL, CFP, MS4A3, BSCL2, TPI1, LAPTM4B,
CRTAM, NANOG, KRT8, NXN, AKAP8L, EGR2, TECR, ZNF45, CLEC11A, CBS, TUBA4A, PXDN, CX3CR1, GLB1L2, ABHD17A, MYBL1, GAMT, PRG2, TUFT1, KLRC3, QDPR, DCXR, CCL4, TRHDE, PUF60,
CHKB, VCPKMT, U2AF1, CCL5, EIF4E, HAUS3, SPATA20, CYP2A6, NNMT, HAUS7, TST, HS2ST1, COL10A1, AP1M2, CXCL12, PAFAH1B1, KLRF1, PLAAT3, GEMIN4, FST, TFF1, TBL1X, PRPF3, BLVRB, GALNT14,
SPC25, CLGN, PDZD8, RNASE2, SMAD7, PAXIP1, L1TD1, SCAF4, PDPK1, SHMT1, CRP, CRYM, MFAP2, PDLIM5, DNAJC12, SRRT, NQO2, HMBS, CTPS1, IMPA2, DNAJB14, FEN1, UBE2M, CDH11, FAM149A,
PTPRC, INAVA, PKN1, DNMT3B, FASN, SELENBP1, RCAN2, PDE4D, POU5F1P3, PXMP2, AKR1B1, LETM1, FTO, NAPA, MRPS2, GNMT, PDE10A, NAALAD2, KIF18B, RAP1GAP2, SLC16A6, XYLT1, PCGF3, NKX2-2, PPP2R1B,
RAB17, ATP6V1D, CENPB, TMEM158, SLC25A6, EPHX1, RHOF, TTC38, SLC17A3, MOK, CD8A, RECQL4, LY6E, KBTBD11, ADGRG2, ROR2, HTRA1, NELFB, TRIM37, USP9Y, DCTD, LAT2, RNF4, GSE1

Gene set: CYP2C9
cytochrome P450, family 2, subfamily C, polypeptide 9. This gene encodes a member of the cytochrome P450 superfamily of enzymes. The cytochrome P450 proteins are monooxygenases which catalyze many reactions involved in drug metabolism and synthesis of cholesterol, steroids and other lipids. This protein localizes to the endoplasmic reticulum and its expression is induced by rifampin. The enzyme is known to metabolize many xenobiotics, including phenytoin, tolbutamide, ibuprofen and S-warfarin. Studies identifying individuals who are poor metabolizers of phenytoin and tolbutamide suggest that this gene is polymorphic. The gene is located within a cluster of cytochrome P450 genes on chromosome 10q24. [provided by RefSeq, Jul 2008] (NCBI Entrez Gene Database, 1559)
Link: https://ncbi.nlm.nih.gov/gene/1559
